Organism: Mus musculus
Source: Enrichr library RNAseq Automatic GEO Signatures Mouse
Set type: genes differentially expressed between conditions of a GEO RNA-seq study

Up-regulated or higher (250):
A4galt, Acot9, Acsl5, Actn1, Adam8, Agtr2, Ahnak2, Akr1b8, Alcam, Aldh3b1, Angptl1, Ankrd1, Anpep, Anxa1, Anxa2, Anxa4, Anxa7, Apobec1, Apoe, Arhgap25, Arl6ip5, Armh4, Atp1a3, Atp2a2, Atp5if1,
Atp6ap2, Atp6v1a, Axl, B4galnt1, Bcl2a1b, Bgn, C1qtnf3, C3ar1, Capg, Capn6, Casp1, Ccdc141, Ccdc80, Cd180, Cd22, Cd300lb, Cd44, Cd53, Cd55, Cd63, Cd68, Cd84, Cd9, Cdk14, Cers6,
Cfb, Chrna1, Chrnd, Chrng, Cilp, Clec12a, Clec4d, Clec7a, Clu, Cmklr1, Col14a1, Col8a1, Cpne2, Csf2rb, Ctsb, Ctsl, Ctss, Ctsz, Cyb5r3, Cyba, Cybb, Cyfip2, Cyria, Dclk1, Dock2,
Dpep2, Dpt, Dtx4, Eda2r, Eef1a1, Emb, Eno1, Fabp5, Fam171a2, Fap, Fblim1, Fbln7, Fcgr3, Fgd3, Fn1, Fnip2, Frrs1, Ftl1, Galnt6, Gatm, Glipr1, Gm20056, Gpnmb, Gpr137b, Gpx1,
Grb10, Gusb, Gxylt2, Hcls1, Hexb, Hk3, Hpgds, Hsp90aa1, Id2, Ifi204, Igf2, Igfn1, Il13ra1, IL1F9, Iqgap1, Itgb2, Jpt1, Mpp1, Krt18, Krt8, Laptm5, Lgals1, Lgals3, Lgmn, Lhfpl2,
Lilrb4a, Lilrb4b, Lima1, Lipa, Lrp12, Lsp1, Ltbp2, Ly9, Lyz2, Man2b1, Map1b, Mcoln2, Mdfi, Mfap5, Mfsd12, Mgat5, Mmp19, Mmp3, Mpeg1, Msln, Mt3, Mtpn, Myh3, Mymk, Mymx,
Myo1f, Myo5a, Myo9b, Myof, Ncam1, Ncf1, Ncf4, Niban2, Npc2, Npr3, Tec, P2rx4, P2rx7, Pcdh7, Pdk3, Peg3, Pik3ap1, Pik3r5, Pip4k2a, Pirb, Pak1, Pkp2, Plac8, Pld3, Plek,
Plekho1, Plp2, Pmaip1, Pnma8b, Postn, Ppfia4, Prmt2ip, Prune2, Ptgr1, Ptk2b, Ptprc, Qsox1, R3hdml, Rab27b, Rab31, Rab7b, Rac2, Rai14, Rassf2, Rassf7, Rnf149, Rpl3, Rrad, Runx1, S100a4,
S1pr2, Scpep1, Serpina3n, Serpinb1a, Serpinb6a, Serpine1, Sgpl1, Spp1, Sh3bp2, Sh3pxd2b, Shisa5, Shisal1, Sirpa, Slc11a1, Slc25a24, Slc37a2, Slc66a3, Lat2, Soat1, St8sia2, Stbd1, Stk17b, Stom, Syk, Tcirg1,
Tlr13, Tlr2, Tmem119, Tmem164, Tmem176a, Tmem176b, Tmem37, Tmsb10, Tnfrsf11a, Tnfrsf23, Tnnt2, Tns3, Lcp1, Trem2, Tspo, Ttc9, Tubb2b, Tubb6, Ucp2, Vash2, Vcam1, Vim, Wipf1, Wls, Zdbf2

Down-regulated or lower (250):
Abca2 Abcb4 Acacb Acadm Acat1 Acsl1 Acvr2b Adam22 Adgrl1 Adhfe1 Adk Adss1 Ago4 Aldh5a1 Alpk2 Ank Apba3 Aqp1 Aqp4 Arhgap5 Arhgef9 Asb10 Asb2 Asb4 Atp6v0e2
Atpaf1 Auh Bckdha Bckdhb Btbd2 Cacng7 Cbx7 Ccdc85c Ccm2l Cdh23 Celsr2 Ces1d Chchd3 Chpt1 Clcn3 Clip4 Clpb Cmbl Cmss1 Coq10a Coq9 Cpt1b Crat Crim1 Cuedc1
Cux2 Cyp4f39 Dach2 Dennd4b Det1 Dglucy Dll4 Dmac2 Dmd Dnajc21 Dnajc27 Dpp9 Dusp26 E2f6 Efcab6 Egln1 Epas1 Epha7 Esrra Esrrg Etfdh Ets2 Evc Exph5 Fastk
Fat3 Fbxo31 Fdft1 Filip1l Frzb Fyco1 Gcn1 Gm13340 Gm20683 Gm28438 Gm28661 Gm29216 Gm5766 Gm8424 Gmpr Gnpat Golga4 Gucy1a1 H2ac19 Hdac5 Hibadh Homer2 Hoxa13 Idh3b Insr
Ints10 Ipmk Ipo13 Isca1 Isoc2a Kcmf1 Kcnb1 Kcnj2 Kcnma1 Kcnn1 Kcnn2 Kif1c Kif21a Klhl23 Krabd3 L2hgdh Lamc3 Lgalsl Lgr4 Llgl2 Lmtk2 Lrrc14b Magix Map4k2 Mars1
Mccc2 Mfn1 Mgst3 Mims1 Mkrn2 Mpc1 Mpc2 Mpst Mpz Mreg Mrpl55 Msh2 mt-Atp6 mt-Co1 mt-Co2 mt-Co3 mt-Cytb mt-Nd1 mt-Nd2 mt-Nd3 mt-Nd4 mt-Nd4l mt-Nd5 mt-Nd6 Mtfr1
Mxi1 Mycbp2 Myh11 Myh13 Myh14 Myh6 Myh7b Mylk Nadk2 Ndufs8 Neurl4 Npepl1 Npr2 Ntmt2 Nudt19 Nudt6 Oplah Optn Or51e2 Pank4 Parp6 Pcca Pdk1 Pdk2 Pdpr
Pdzd2 Pgcka1 Phpt1 Plec Pm20d2 Ppip5k1 Ppm1k Ppp1r1a Pptc7 Mbp Prkar2a Prx Prxl2a Pstk Ptch1 Ptp4a3 Pygo1 Qtman Ralgapa2 Raver2 Rgs5 Rmdn1 Rnf114 Rorc RP23-296K6.1
Rps6ka2 Rragb Satb1 Scn4b Sec31b Selenoo Shisa3 Slc25a12 Slc25a28 Slc25a42 Slc30a9 Slc4a4 Slco3a1 Slitrk2 Sms-ps Snph Sod2 Sorl1 Suclg2 Svip Syt3 Tafa4 Tcea3 Tek Tex2
Tle5 Tmem143 Tmem201 Tmem65 Tmem8b Txnip Uaca Ubc Ubqln4 Upf2 Uqcc1 Uqcc6 Uqcrc1 Usp24 Wfikkn2 Wnk2 Ybx2 Zbtb38 Zcchc14 Zer1 Zfhx2 Zfp180 Zfp367 Zfp91 Zswim9

Set: Ta Dmd Exon 51 GSE156496 1
Study: GSE156496
